Gene list: Ethoxzolamide
Species: Homo sapiens
Database: Enrichr library Proteomics Drug Atlas 2023
Set type: proteins whose abundance changes after treatment with a compound
Resource: https://www.nature.com/articles/s41587-022-01539-0

Up-regulated or higher (146):
ABCB6, ABCC2, ABCC3, ABCC5, ABHD4, ACTN2, ADM, AIFM2, AKIRIN2, AKR1C2, ALAS1, ALDH3A2, ALG3, ANXA6, ASF1A, ASNSD1, B2M, B9D1, CA8, CBR1, CBR3, CCDC138, CDON, CEBPA, CEBPB,
CHAC1, CHAC2, CLU, COX16, CPAP, CREBZF, CTSL, CTSV, CYP4F11, DBNL, DCAF12, DNAJB4, DNLZ, DSCAM, DUSP5, EIF4EBP1, ENOX1, EPHX1, EVA1C, EWSR1, FBXO30, FBXO31, FECH, FGF19, FLNB,
FTH1, FTL, G6PD, GCLC, GCLM, GLCCI1, GPAT3, GPC1, GPN3, GPRC5B, GPT2, GRB10, GSR, GULP1, HDAC4, HECW1, HKDC1, HM13, HMOX1, HSF2, HTATIP2, IFRD1, IRS2, IVNS1ABP, KCNAB2,
KCTD20, KLF5, KRTCAP3, LNX2, LRP8, MAFG, MAP2, ME1, METRNL, MGAT5, NADK, NAV2, NAV3, NDEL1, NEIL3, NFE2L2, NPDC1, NQO1, NQO2, NUMBL, OIP5, ORC1, OSGIN1, PACC1, PCGF1,
PEMT, PGD, PIP5K1A, PIR, PKMYT1, PPHLN1, PREX1, PSAT1, PSIP1, RAP1GAP, RMDN2, RND3, RNF213, RNF216, RPL26, RUBCN, SDCCAG8, SEL1L3, SELENOI, SESN2, SESTD1, SLC39A3, SLC7A11, SQSTM1, SRC,
SRXN1, SULT1A3, TKT, TMEM184C, TRAF5, TRIB3, TRIM16, TRIM37, TUBA4A, TUBE1, TXNRD1, TYMS, UCK1, UGDH, USP43, ZNF114, ZNF304, ZNF483, ZNF543, ZNF652, ZNF724

Down-regulated or lower (148):
- TIMCC (TIM double twin CX3C motif chaperone)
- NGFR (nerve growth factor receptor)
- PSMB10 (proteasome 20S subunit beta 10)
- GEM (GTP binding protein overexpressed in skeletal muscle)
- S100A6 (S100 calcium binding protein A6)
- SLC9A1 (solute carrier family 9 member A1)
- NTN1 (netrin 1)
- FAT4 (FAT atypical cadherin 4)
- ZNF791 (zinc finger protein 791)
- ADCY9 (adenylate cyclase 9)
- ZNF160 (zinc finger protein 160)
- MT2A (metallothionein 2A)
- NAA38 (N-alpha-acetyltransferase 38, NatC auxiliary subunit)
- FHIT (fragile histidine triad diadenosine triphosphatase)
- TMEM59 (transmembrane protein 59)
- DNAH1 (dynein axonemal heavy chain 1)
- PCSK9 (proprotein convertase subtilisin/kexin type 9)
- PYGM (glycogen phosphorylase, muscle associated)
- SLC49A4 (solute carrier family 49 member 4)
- ATXN7L2 (ataxin 7 like 2)
- HAS3 (hyaluronan synthase 3)
- PTPRB (protein tyrosine phosphatase receptor type B)
- ADPRH (ADP-ribosylarginine hydrolase)
- REX1BD (required for excision 1-B domain containing)
- STMN3 (stathmin 3)
- TMT1A (thiol methyltransferase 1A)
- CBY1 (chibby 1, beta catenin antagonist)
- KMT2B (lysine methyltransferase 2B)
- WNT16 (Wnt family member 16)
- CSTF2T (cleavage stimulation factor subunit 2 tau variant)
- ETV6 (ETS variant transcription factor 6)
- S100A2 (S100 calcium binding protein A2)
- CNTLN (centlein)
- GFOD1 (Gfo/Idh/MocA-like oxidoreductase domain containing 1)
- COA6 (cytochrome c oxidase assembly factor 6)
- PCDH1 (protocadherin 1)
- MCRIP1 (MAPK regulated corepressor interacting protein 1)
- COX6B1 (cytochrome c oxidase subunit 6B1)
- TNFRSF10D (TNF receptor superfamily member 10d)
- FBXL2 (F-box and leucine rich repeat protein 2)
- ATP5PF (ATP synthase peripheral stalk subunit F6)
- RNASEL (ribonuclease L)
- NAA80 (N-alpha-acetyltransferase 80, NatH catalytic subunit)
- PIGW (phosphatidylinositol glycan anchor biosynthesis class W)
- TMSB10 (thymosin beta 10)
- SLC26A11 (solute carrier family 26 member 11)
- MFGE8 (milk fat globule EGF and factor V/VIII domain containing)
- HBA1 (hemoglobin subunit alpha 1)
- PLEKHG5 (pleckstrin homology and RhoGEF domain containing G5)
- CYP1A1 (cytochrome P450 family 1 subfamily A member 1)
- TNFRSF10B (TNF receptor superfamily member 10b)
- S100A14 (S100 calcium binding protein A14)
- LRP1 (LDL receptor related protein 1)
- GJB3 (gap junction protein beta 3)
- GRAMD2B (GRAM domain containing 2B)
- UBQLN4 (ubiquilin 4)
- SNX19 (sorting nexin 19)
- TMEM200A (transmembrane protein 200A)
- TSC22D4 (TSC22 domain family member 4)
- ZNF14 (zinc finger protein 14)
- FAT3 (FAT atypical cadherin 3)
- DCTN2 (dynactin subunit 2)
- EIF4EBP2 (eukaryotic translation initiation factor 4E binding protein 2)
- MAN2A2 (mannosidase alpha class 2A member 2)
- CELSR1 (cadherin EGF LAG seven-pass G-type receptor 1)
- SS18 (SS18 subunit of BAF chromatin remodeling complex)
- WWC3 (WWC family member 3)
- CYP51A1 (cytochrome P450 family 51 subfamily A member 1)
- FURIN (furin, paired basic amino acid cleaving enzyme)
- ACSM3 (acyl-CoA synthetase medium chain family member 3)
- SET (SET nuclear proto-oncogene)
- MCL1 (MCL1 apoptosis regulator, BCL2 family member)
- GNPTG (N-acetylglucosamine-1-phosphate transferase subunit gamma)
- PAQR7 (progestin and adipoQ receptor family member 7)
- RTL8C (retrotransposon Gag like 8C)
- FGG (fibrinogen gamma chain)
- LRIG3 (leucine rich repeats and immunoglobulin like domains 3)
- AASS (aminoadipate-semialdehyde synthase)
- MITD1 (microtubule interacting and trafficking domain containing 1)
- CDKN1A (cyclin dependent kinase inhibitor 1A)
- LAMC2 (laminin subunit gamma 2)
- NR1D1 (nuclear receptor subfamily 1 group D member 1)
- ZNRD2 (zinc ribbon domain containing 2)
- KITLG (KIT ligand)
- TIMP1 (TIMP metallopeptidase inhibitor 1)
- HMGCR (3-hydroxy-3-methylglutaryl-CoA reductase)
- CPA4 (carboxypeptidase A4)
- TDRD9 (tudor domain containing 9)
- RNF115 (ring finger protein 115)
- ETV5 (ETS variant transcription factor 5)
- PCMTD1 (protein-L-isoaspartate (D-aspartate) O-methyltransferase domain containing 1)
- SHANK2 (SH3 and multiple ankyrin repeat domains 2)
- S100A11 (S100 calcium binding protein A11)
- MSANTD4 (Myb/SANT DNA binding domain containing 4 with coiled-coils)
- KSR2 (kinase suppressor of ras 2)
- HYPK (huntingtin interacting protein K)
- POMP (proteasome maturation protein)
- CTHRC1 (collagen triple helix repeat containing 1)
- TTN (titin)
- UQCRH (ubiquinol-cytochrome c reductase hinge protein)
- MT1F (metallothionein 1F)
- OGG1 (8-oxoguanine DNA glycosylase)
- ZNF250 (zinc finger protein 250)
- KDF1 (keratinocyte differentiation factor 1)
- STARD3NL (STARD3 N-terminal like)
- COA4 (cytochrome c oxidase assembly factor 4 homolog)
- ANKRD10 (ankyrin repeat domain 10)
- NR4A1 (nuclear receptor subfamily 4 group A member 1)
- MPV17 (mitochondrial inner membrane protein MPV17)
- CDC37L1 (cell division cycle 37 like 1, HSP90 cochaperone)
- RNF181 (ring finger protein 181)
- CST6 (cystatin E/M)
- KPTN (kaptin, actin binding protein)
- VIM (vimentin)
- MT1X (metallothionein 1X)
- DCAF16 (DDB1 and CUL4 associated factor 16)
- MISP3 (MISP family member 3)
- TAF1D (TATA-box binding protein associated factor, RNA polymerase I subunit D)
- BANF1 (barrier to autointegration nuclear assembly factor 1)
- TANK (TRAF family member associated NFKB activator)
- AK2 (adenylate kinase 2)
- CCDC158 (coiled-coil domain containing 158)
- MBP (myelin basic protein)
- ATP6V1F (ATPase H+ transporting V1 subunit F)
- ZNF22 (zinc finger protein 22)
- FEZ2 (fasciculation and elongation protein zeta 2)
- CNNM1 (cyclin and CBS domain divalent metal cation transport mediator 1)
- DOHH (deoxyhypusine hydroxylase)
- DCHS1 (dachsous cadherin-related 1)
- ZYX (zyxin)
- TRIM29 (tripartite motif containing 29)
- UBAP1 (ubiquitin associated protein 1)
- CALM2 (calmodulin 2)
- CCDC66 (coiled-coil domain containing 66)
- ANTXR1 (ANTXR cell adhesion molecule 1)
- YAP1 (Yes1 associated transcriptional regulator)
- LTBP3 (latent transforming growth factor beta binding protein 3)
- SGSM1 (small G protein signaling modulator 1)
- FAM219A (family with sequence similarity 219 member A)
- CHCHD4 (coiled-coil-helix-coiled-coil-helix domain containing 4)
- MSMO1 (methylsterol monooxygenase 1)
- HMGN4 (high mobility group nucleosomal binding domain 4)
- LRP12 (LDL receptor related protein 12)
- TRIAP1 (TP53 regulated inhibitor of apoptosis 1)
- TIMM8A (translocase of inner mitochondrial membrane 8A)
- PIK3C2B (phosphatidylinositol-4-phosphate 3-kinase catalytic subunit type 2 beta)
- WIPI1 (WD repeat domain, phosphoinositide interacting 1)
- SNX33 (sorting nexin 33)
